Lead (II) Acetate-2 mg/kg in Saline-Rat-Kidney-14d
Rattus norvegicus, Enrichr library DrugMatrix

Set type: genes differentially expressed in rat or human cells and tissues after a compound
Resource: https://ntp.niehs.nih.gov/drugmatrix/

Up-regulated or higher (335):
Abcc2, Abcc4, Acaa1b, Acadm, Acox1, Acta2, Ak3, Akr1a1, Akr1b1, Akr1b15, Akr7a3, Anapc2, Anxa5, Ap2m1, Aph1a, Apoe, Areg, Arid2, Arl6ip5, Atp1b1, Atp5f1a, Atp5mc1, Atp5mc2, Atp5pb, Atp5po,
Atp6ap2, Atp6v0b, Atp6v1c1, Atp6v1f, B3GNT1, Babam2, Bex3, Bloc1s2, Bola3, Bpnt1, C18h18orf32, C1h11orf58, C1qbp, Calm2, Ccng1, Cdc42, Cdc50a, Ces1c, Chchd3, Ciapin1, Cisd3, Clns1a, Cltc, Cnppd1, Comt,
Copz1, Cox19, Cox5a, Cox7b, Cpq, Cr1l, Creg1, Cryab, Csrp1, Cstb, Ctsd, Ctsl, Cuta, Cxcl10, Cxcl11, Cyb5b, Cyp4a8, Dgat2, Dnpep, Dock8, Dstn, Ebpl, Eci3, Eef1b2, Egf,
Eif2s1, Eif2s2, Eif3g, Eif4a1, Emc10, Emc3, Eml2, Enpep, Epcam, Ephx1, Etfb, Etnk1, Exosc5, Fam120a, Fbp1, Fbxw5, Fh, Fth1, Fxyd2, G0s2, G6pd, Gabarap, Gars1, Gatad2b, Gbe1,
Gclm, Gdf15, Ggh, Glyatl2, Gnpnat1, Gpat4, Gpx2, Grn, Gsr, Gstm1, Gsta3, Gstp1, Gstt1, Gstt3, Gtf2b, Havcr1, Hcfc1r1, Hemk1, Hmgn3, Hsbp1, Hspa4, Id2, Idh3g, Ikbkb, Ints14, Irak1,
Isyna1, Itpa, Jagn1, Kcna2, Klc4, Klk1b3, Kmo, Lamtor1, Ldha, Ldhb, Lmbrd1, LOC302085, Lrpprc, Ltap1, Lypla2, Mat2b, Mcrip2, Mdh2, Me1, Mgp, Mgst1, Micos10, Mif, Mmp14, Mpc1,
Mrpl17, Mrps18b, Mrps23, Mtarc2, Myh9, Ndel1, Ndfip1, Ndrg1, Ndufb8, Ndufs7, Ndufv2, Nedd4, Nedd8, Nipsnap1, Nit2, Nme1, Nme2, Nqo1, Nudt4, Oasl, Ola1, Ostf1, P4hb, Pacc1, Pacsin2,
Paics, Pbld1, Pdia3, Pdk2, Pfdn1, Pgam1, Pgap2, Pgk1, Pgrmc1, Phb2, Plac8, Plau, Plekhb2, Plpbp, Pmpca, Pnpla2, Polr2g, Ppif, Ppp1cc, Ppp1r1a, Ppp2ca, Ppp2r1b, Ppp3r1, Prdx1, Prdx2,
Prodh2, Psma1, Psma2, Psma5, Psma6, Psmb3, Psmb7, Psmc1, Psmd2, Psme1, Ptger3, Ptgr1, Ptpn21, Pts, Pttg1ip, Rab11a, Rab5if, Rack1, Rad23b, Ran, Rap1gap, Rarres2, Rbbp6, Rbbp7, Rbis,
Reep6, Rexo2, Rfk, RGD1561181, RGD1564906, RGD1565157, Rheb, Rhoc, Rnaset2, Rnf10, Rnf5, Rnf7, Rpl10, Rpl10a, Rpl23, Rpl29, Rpl32, Rpl39, Rps10, Rps11, Rps15, Rps17, Rps19, Rps20, Rps3a,
Rps5, Rps6, Rps8, Rraga, Rsad2, Rtel1, S100a16, Samm50, Sdcbp, Sdhb, Sdhd, Selenbp1, Selenoh, Septin4, Serp1, Shmt2, Slc22a12, Slc22a18, Slc22a5, Slc25a10, Slc25a3, Slc31a2, Slc38a3, Slc3a2, Slc40a1,
Slc48a1, Snrpel1, Snx6, Sod2, Sostdc1, Spns1, Spp1, Spp2, Sptbn1, Srrm2, Srsf5, Srxn1, St3gal5, Stradb, Stx7, Sub1, Sumo3, Swi5, Tagln2, Taldo1, Tceal9, Tgoln2, Timm23, Tmbim6, Tmed2,
Tmed4, Tmed7, Tmed9, Tmem205, Tmt1a, Trap1, Trappc2, Tsku, Tspan12, Tuba1b, Tubb4b, Txn1, Uap1l1, Ugdh, Ugp2, UGT1A6, Ugt2b15, Ugt2b7, Umod, Uqcrc2, Uqcrh, Urod, Use1, Uso1, Vdac2,
Vps25, Vps29, Vrk3, Ybx1, Ywhag, Ywhah, Zfp330, Zfp524, Zfyve1

Down-regulated or lower (265):
Aadat, Abhd14a, Abhd14b, Acaa2, Acadl, Acsm2, Acss2, Acy1, Adora3, Adss2, Adtrp, Auh, Agrn, Agxt2, Ahcy, Aldh6a1, Ammecr1l, Ankrd13c, Anpep, Anxa1, Apcs, Arf4, Arl1, Arl15, Armc1,
Aspa, Aspg, Atp2b1, Atp5f1d, Atp5mc3, Atp6v1a, Atrnl1, Banf1, Bckdhb, Bkgd, Bmal1, Bsg, Btf3, Ca2, Calb1, Calm3, Calml4, Camk2n1, Canx, Ccdc47, Ccni, Cdh1, Cdo1, Cela1, Cfap20,
Chd1l, Chtopl1, Cisd1, Clp1, Clpx, Cmbl, Cndp1, Coa5, Col6a3, Copb2, Coprs, Cops9, Cpeb4, Cryz, Cth, Cxcl12, Cxxc5, Cycs, Cyp2c11, Cyp2e1, Dab2ip, Dcun1d5, Dcxr, Ddc, Ddx50,
Ddx6, Decr1, Defb1, Dgkg, Dmgdh, Dpp4, Dpp7, Dpys, Dram2, Dusp7, Eif4g2, Entpd4, Eps8, Esd, Espn, Ezr, Fahd1, Fahd2a, Fam20c, Fbln5, Fbxo11, Fbxo9, Fmo3, Folr1, G3bp2,
Gadd45a, Galnt11, Gamt, Gatm, Gclc, Glod5, Glul, Gng13, Gpm6a, Gpx3, Gsta2, Gucy1b2, Haao, Hacl1, Hadh, Hadhb, Hao2, Hbs1l, Herpud1, Hmga2, Hmgn1, Hnmt, Hopx, Hrg, Hspa8,
Hspe1, Iah1, Ibsp, Igfbp3, Igfbp5, Immt, Inhbe, Irf2bpl, Kctd6, Khk, Kiaa1191, Kifc1, Kmt5a, Krt7, Lage3, Lamtor2, Laptm4b, Ldhd, Lgals3bp, Lgalsl, LOC103690178, LOC494529, LOC690109, Lrp2, Lrpap1,
Ltn1, Macrod1, Maf, Manba, Map4k3, Marchf6, Mbd3, Mccc1, Mrfap1, Mrpl15, Mrps5, Ncbp1, Ndufb11, Nfe2l2, Nlrp6, Nptxr, Nr1h4, Nrep, Nsa2, Nt5e, Odc1, Oplah, Osgin1, Otud4, Oxa1l,
Pabir1, Pah, Pck1, Pdcd7, Pdk3, Pecr, Perp, Picalm, Pigr, Pkig, Pklr, Plekha1, Popdc2, Ppfia4, Ppp2cb, Ppp3ca, Prkar2a, Prlr, Proc, Psat1, Psmd4, Psph, Pth2r, Pxmp4, Pyroxd2,
Rab11fip3, Rab29, Rbpms2, Rdh16, Ren, Retsat, Rida, Rin2, Rnps1, Rpl12, Rpl6, Rpsa, S100a4, Scn4a, Scnm1, Selenop, Sert1, Slc16a1, Slc22a1, Slc22a2, Slc25a30, Slc25a4, Slc35b3, Slc39a8, Slc3a1,
Slc45a3, Slc4a4, Slc6a18, Slc7a12, Slco1a1, Slco1a8, Slpi, Smad5, Snw1, Snx5, Srsf11, Stmn1, Sult1c2a, Sypl1, Tacr1, Tff3, Thada, Timm8a1, Tm9sf1, Tmem252, Tmem256, Tmem50b, Tnfrsf11b, Tomm20, Top1,
Tpcn1, Tprg1l, Trim28, Txnip, Ube2b, Ubl3, Usp5, Vapb, Vdac3, Vps51, Washc3, Xylb, Zeb1, Zfp354a, Zfp36l1
